Gene set: Metitepine
Species: Homo sapiens
Database: Enrichr library LINCS L1000 Chem Pert Consensus Sigs
Set type: genes differentially expressed after treatment with a drug or compound
Resource: https://maayanlab.cloud/sigcom-lincs/#/Download

Up-regulated or higher (249):
AQP3, ACSL3, SQLE, TMEM123, TNFSF10, ANKRD46, FGB, ALOX5, TMEM45A, GSTM3, VTCN1, EMP1, FDPS, KCTD12, BASP1, SCD, GPNMB, TSPAN8, VAMP7, KLK5, FXYD3, TACSTD2, TPM4, SERPINA3, MRPL13,
PLAU, AKR1B10, LBP, LUM, GDF15, DHCR24, GPRC5A, LIMCH1, CD52, HMGCS1, E2F2, NQO1, MEIS2, PRELID3B, LIPA, CALML3, SGK1, RDH11, CFH, LEF1, SSPN, IL1R1, FA2H, ATF3, CGRRF1,
GDE1, ACAT2, SERPINA5, COL15A1, DEFB1, DOCK9, TPSAB1, BHLHE41, HMGCS2, FILIP1L, DBI, PSMD10, PALLD, LMBRD1, DCN, AKR1C2, ACSL4, PEX11A, APOC2, LAMP2, MMD, MAGEA6, CSRP2, STXBP6, PLA2G2A,
MMP11, LPAR1, TP63, PLCB1, COL10A1, MKNK1, CDKN1A, KLK6, MYO1D, IDI1, COMMD3, MAGT1, STX7, KLK11, COLEC12, PRSS8, S100P, NEDD9, RNF6, AMIGO2, CST6, GEM, FRMD4B, DMTF1, TIMP3,
SGCE, ALOX15B, MSMO1, TPD52, PLEKHF2, SLC38A1, COL7A1, MAGEA3, CAPN3, KLK10, AKR1C3, IPO13, AK4, MSMB, IL1RN, AKR1C1, S100A8, PRRG1, DHRS2, SLC19A2, SPON2, KRT17, PTPN3, APOD, PERP,
DDIT4, LGALS4, CAMK2N1, ZCCHC24, CYP1B1, DUSP5, SCGB1D2, S100A9, MYBPC1, FDFT1, SECISBP2L, PTGDS, ERGIC2, TYRP1, BLNK, NT5E, PTPRE, PDE4DIP, FLRT3, SPINK1, F3, SERPINB5, NSG1, IFI27, TMOD1,
TCIM, PPP1R3C, GPX2, RNASET2, MYL2, TESC, SUB1, TRIM16, FZD6, TPD52L1, ANXA3, DAAM1, SYNGR2, AREG, SEMA3C, CLCA2, TCF12, SPTSSA, ADO, PLA1A, TMEM40, TM4SF1, PELI1, PLCXD1, ASAH1,
C1R, EFEMP1, GRB7, EIF1AY, NRBF2, KLK7, C1S, EGR2, SPON1, ZC2HC1A, CHI3L1, DYNLT1, CRCT1, PALMD, CRP, UBE2A, SERHL2, IFI16, HOPX, KCNN4, F13A1, THBS2, GAA, DSG1, SLC9A6,
MXRA5, COX7B, RNF128, S100A2, UGT2B28, LDLR, MATN2, CPM, TLE4, ME1, ALB, PLP2, ALG5, MAB21L2, HPGD, SLC1A1, PTPRO, DAPK1, OPN3, G6PD, SIK1, DNAJA3, SCEL, UBQLN2, CAPZA2,
KDM5D, KLK8, C3, SCML1, EGR3, NFKB2, GABRE, SNX7, PIK3C2B, INSIG1, ASPH, CFI, CYP51A1, NR3C1, SLPI, CD34, DDX3Y, PEG10, POLR2K, CSTA, IFNGR1, ZNF706, WNT5A, SERINC5

Down-regulated or lower (246):
AAMDC ACADL ACADVL ACOX2 ACP6 ADAM19 ADGRE5 ADGRF5 ADGRG6 AGTR1 AKAP12 AKR7A2 ALDH1A1 AMT ANP32E ANXA6 AOC1 AP2M1 APBB2 APOBEC3B ATP13A3 ATP8B4 AXL AZU1 BABAM2
BCLAF1 BEX1 BTN3A2 CACNB2 CAPN1 CAVIN1 CCDC86 CCL5 CCL8 CCNB1 CCNB1IP1 CD27 CD36 CD38 CD40 CD8A CD8B CD96 CDC25A CEACAM8 CHGB COG7 COL21A1 COL4A1 COL4A2
COTL1 CRABP1 CREB3L1 CST7 CTBP2 CTSG CXCL1 CXCL13 CXCL6 CXCL9 CYFIP2 CYP26A1 CYTIP DACH1 DCPS DCUN1D4 DDAH1 DEK DFFB DGKZ DLGAP5 DLK1 DNASE1L3 EAF2 ECHDC2
EDNRB EFHD1 EFNB2 EIF5A EMX2 ENO1 EPCAM EPHX2 ESM1 FAM13A FBXO2 FEN1 FGL2 FKBP11 FKBP1B FLT3 FOXM1 FTO FXN GALC GALNT14 GCAT GNA11 GNA14 GSTT1
GSTZ1 GTPBP8 GZMA GZMB GZMH GZMK HBD HDAC6 HEBP1 HLA-DQA1 HLF HMGN2 HOXC10 ID1 IDO1 IFRD2 INSR ITGA7 ITGAE JAG1 JCHAIN KCND3 KCTD14 KDR KIF20A
KIF2C KLHDC2 LAG3 LARP1 LCK LGMN LPCAT1 LXN MACF1 MAN1C1 MAP7 MCM5 MCTP1 MGA MPHOSPH9 MPO MT1E MT1F MTHFD1 MUC2 MYCL MYH10 NANOG NBPF10 NCOR1
NELL2 NES NID1 NID2 NKG7 NOTCH2 NPM3 NPTX2 NQO2 NR1D2 NR2F2 NR4A2 NREP NTS OAT P2RX5 P3H2 PAK1 PBX3 PCSK1 PDE4D PEG3 PFAS PIP PITPNC1
PLAC8 PLIN2 PLK2 POLG2 PON3 PRDX2 PRF1 PRPF4 PRR5 PRTN3 PTPRN2 PTTG1 RAB13 RAP1GAP2 RASA4 RBKS RBPMS RCN1 REG3A REXO2 RGS4 RIPOR2 RNASE2 RNASE3 RRP12
RTN1 SELE SELL SEMA6A SERPINB9 SIX1 SIX2 SLC22A4 SLC38A10 SLC47A1 SLCO1B3 SMC1A SMURF2 SNCA SORBS3 SPATA20 SPINT2 SRPRA STC1 STX1A SUV39H1 TARP TBC1D1 TCF7L1 TENT5C
TFPI2 TOMM34 TRA2B TRHDE TRIP6 TRMT5 TSPAN12 TTC38 TUBB2A TXNIP TXNL4B VNN1 VWF WSB2 XCL1 XYLT1 YME1L1 ZC3H4 ZNF532 ZNF544 ZSCAN18
